# CPC006 RKO 6H-BRD-K68548958-20.0

Organism: Homo sapiens
Source: Enrichr library LINCS L1000 Chem Pert
Set type: genes differentially expressed after treatment with a drug or compound
Resource: https://clue.io/

Up-regulated or higher (120):
FRMD4B, SKIC2, DEFB1, GGCX, MPC2, DTL, HSP90B1, CCL25, FGA, ZNF787, CASP6, NPBWR2, ATP1B2, BAD, ZNHIT3, CENPN, ZWINT, CYP2R1, DTNA, ZXDB, AQP9, GABBR2, C11orf71, CXCR4, NR2F6,
NREP, PRCP, FAM184A, DLEC1, FAM234B, HBB, ISOC1, STIMATE, PMPCA, ATG4B, GAPDH, RETREG2, ATP6V0A1, CD55, CCL7, EML4, HFE, ALPK1, EPS8, ZXDC, EN1, GRM8, LLPH, DKK3, PXDC1,
HAVCR1, DNPEP, CRB1, ZNF586, DIMT1, CLOCK, ZW10, ACO2, DMWD, FABP5, PTK2B, OLFML2B, ZNF79, ST3GAL6, ZWILCH, ZSCAN5A, FNBP1, CHD3, TBC1D9B, PTPN1, ZSWIM1, PHGDH, BTK, ZSCAN18, NCAPD2,
INF2, WASHC3, MAN2B1, ARHGAP33, NUSAP1, CORO1A, ARIH1, EPOR, ZNHIT2, DICER1, CAPN10, STEAP1B, PMP22, ZNF783, ANK2, COCH, DVL1, MELK, UTP14A, H1-6, UBE3B, TCF3, ZSCAN2, PNLIPRP2, COL11A2,
RARB, ARHGAP35, ZNHIT6, RB1, HSPH1, ITGB3, MBNL1, TAF4, NOP16, MTCL1, ARID5B, GYG2, AURKA, ADGRD2, KXD1, ANKRD26, TRIB1, CCDC59, TMEM97, BSPRY

Down-regulated or lower (59):
- SUSD4 (sushi domain containing 4)
- HEBP1 (heme binding protein 1)
- RBKS (ribokinase)
- MLX (MAX dimerization protein MLX)
- DAXX (death domain associated protein)
- ADAM17 (ADAM metallopeptidase domain 17)
- BIRC5 (baculoviral IAP repeat containing 5)
- ZNF84 (zinc finger protein 84)
- FASTKD5 (FASTK mitochondrial RNA regulator 5)
- ALOX5AP (arachidonate 5-lipoxygenase activating protein)
- ANKRA2 (ankyrin repeat family A member 2)
- FCGR2C (Fc gamma receptor IIc (gene/pseudogene))
- OR2W1 (olfactory receptor family 2 subfamily W member 1)
- CCL11 (C-C motif chemokine ligand 11)
- ALCAM (activated leukocyte cell adhesion molecule)
- NRP1 (neuropilin 1)
- ZZEF1 (zinc finger ZZ-type and EF-hand domain containing 1)
- DKK4 (dickkopf Wnt signaling pathway inhibitor 4)
- NALF2 (NALCN channel auxiliary factor 2)
- EYA2 (EYA transcriptional coactivator and phosphatase 2)
- TCF12 (transcription factor 12)
- LAMB4 (laminin subunit beta 4)
- ZZZ3 (zinc finger ZZ-type containing 3)
- ALDOA (aldolase, fructose-bisphosphate A)
- KRT8P12 (keratin 8 pseudogene 12)
- ATP2B1 (ATPase plasma membrane Ca2+ transporting 1)
- ATXN7L1 (ataxin 7 like 1)
- PLEKHH3 (pleckstrin homology, MyTH4 and FERM domain containing H3)
- RPAIN (RPA interacting protein)
- ASGR2 (asialoglycoprotein receptor 2)
- ZNF93 (zinc finger protein 93)
- HLTF (helicase like transcription factor)
- ZP2 (zona pellucida glycoprotein 2)
- DNAI2 (dynein axonemal intermediate chain 2)
- BIRC3 (baculoviral IAP repeat containing 3)
- COPS7B (COP9 signalosome subunit 7B)
- COLGALT2 (collagen beta(1-O)galactosyltransferase 2)
- CBX8 (chromobox 8)
- CTTN (cortactin)
- TMT1A (thiol methyltransferase 1A)
- S100A4 (S100 calcium binding protein A4)
- BTBD8 (BTB domain containing 8)
- DRAP1 (DR1 associated protein 1)
- SCARB1 (scavenger receptor class B member 1)
- CDC25B (cell division cycle 25B)
- ZNF839 (zinc finger protein 839)
- KDSR (3-ketodihydrosphingosine reductase)
- PSMD2 (proteasome 26S subunit ubiquitin receptor, non-ATPase 2)
- AHNAK (AHNAK nucleoprotein)
- MYDGF (myeloid derived growth factor)
- PPP1R17 (protein phosphatase 1 regulatory subunit 17)
- ACTR1A (actin related protein 1A)
- AOX1 (aldehyde oxidase 1)
- PTPN6 (protein tyrosine phosphatase non-receptor type 6)
- ARHGAP25 (Rho GTPase activating protein 25)
- POLR1HASP (POLR1H antisense, pseudogene)
- ADRB2 (adrenoceptor beta 2)
- DMAC2L (distal membrane arm assembly component 2 like)
- ASAP2 (ArfGAP with SH3 domain, ankyrin repeat and PH domain 2)
